Organism: Homo sapiens
Source: Enrichr library LINCS L1000 Chem Pert
Set type: genes differentially expressed after treatment with a drug or compound
Resource: https://clue.io/

Up-regulated or higher (63):
- MICAL1 (microtubule associated monooxygenase, calponin and LIM domain containing 1)
- AKT1 (AKT serine/threonine kinase 1)
- MT1X (metallothionein 1X)
- MT1F (metallothionein 1F)
- DBN1 (drebrin 1)
- TRIM2 (tripartite motif containing 2)
- CCN1 (cellular communication network factor 1)
- MAGEA6 (MAGE family member A6)
- BPTF (bromodomain PHD finger transcription factor)
- NEBL (nebulette)
- ADGRA3 (adhesion G protein-coupled receptor A3)
- H2BC21 (H2B clustered histone 21)
- POSTN (periostin)
- PHLDA2 (pleckstrin homology like domain family A member 2)
- MT1G (metallothionein 1G)
- MT1E (metallothionein 1E)
- CSRP2 (cysteine and glycine rich protein 2)
- MAP1B (microtubule associated protein 1B)
- NINL (ninein like)
- MT1H (metallothionein 1H)
- THBS1 (thrombospondin 1)
- CDC20 (cell division cycle 20)
- H2BC8 (H2B clustered histone 8)
- FOSL1 (FOS like 1, AP-1 transcription factor subunit)
- ARL4A (ARF like GTPase 4A)
- CTAG2 (cancer/testis antigen 2)
- MAGEA12 (MAGE family member A12)
- PRR7 (proline rich 7, synaptic)
- RABEP2 (rabaptin, RAB GTPase binding effector protein 2)
- PLXNA1 (plexin A1)
- SFN (stratifin)
- TUBB2A (tubulin beta 2A class IIa)
- PLSCR3 (phospholipid scramblase 3)
- CD9 (CD9 molecule)
- CCN2 (cellular communication network factor 2)
- CTSZ (cathepsin Z)
- CRYBG1 (crystallin beta-gamma domain containing 1)
- MT1HL1 (metallothionein 1H like 1)
- LSS (lanosterol synthase)
- CDKN1A (cyclin dependent kinase inhibitor 1A)
- NELL2 (neural EGFL like 2)
- MT1M (metallothionein 1M)
- RPL39L (ribosomal protein L39 like)
- MAGEA3 (MAGE family member A3)
- PALLD (palladin, cytoskeletal associated protein)
- TRIB2 (tribbles pseudokinase 2)
- NDRG1 (N-myc downstream regulated 1)
- KRT5 (keratin 5)
- SMARCA4 (SWI/SNF related BAF chromatin remodeling complex subunit ATPase 4)
- BAG2 (BAG cochaperone 2)
- KIF20A (kinesin family member 20A)
- PHLDA1 (pleckstrin homology like domain family A member 1)
- UBE2S (ubiquitin conjugating enzyme E2 S)
- SGK1 (serum/glucocorticoid regulated kinase 1)
- KYNU (kynureninase)
- TOX3 (TOX high mobility group box family member 3)
- CAPN2 (calpain 2)
- AKAP8L (A-kinase anchoring protein 8 like)
- CASP6 (caspase 6)
- GAS2L1 (growth arrest specific 2 like 1)
- GATA6 (GATA binding protein 6)
- ALDOA (aldolase, fructose-bisphosphate A)
- CPM (carboxypeptidase M)

Down-regulated or lower (88):
AKR1C3 AQP1 ATP1B1 B4GALT5 BET1 BEX3 BEX4 C3 CAMK2N1 CCNE2 CDK1 CFB CGRRF1 CLDN10 COPS7A CPD CYP1B1 DDX17 DEPP1 DNAJC12 EAPP EIF1AX ESR1 FIS1 GALNT6
GATM GINS1 HILPDA HS3ST1 ID2 IFI44L IFIT1 IFITM1 IGF1R IRS2 ITM2A KCNE4 KCNJ2 LMO2 LRIG1 LRRC17 MAFB MAPT MCM6 MUC16 MUC5B MYBPC1 NAMPT NIBAN1 OLFML2A
PACSIN3 PDGFRL PDLIM1 PEG10 PLCXD1 PXMP2 REEP1 RRM2 RWDD1 S100P SELENOP SKP1 SLN SNX5 SOD2 SRSF7 STC2 STXBP2 SUB1 TFF3 TFPI2 TM9SF3 TMEM176A TMEM176B TNFAIP6
TNFSF10 TOP2A TSPAN13 TSPAN6 TTN TXNL4B UBE2A UBE2C UBR7 UGCG VCAM1 ZFP36L1 ZWINT

Gene set: LJP009 MCF7 24H-sunitinib-0.12
